Organism: Homo sapiens
Source: Harmonizome dataset Carcinogenome Chemical Perturbation Carcinogenicity Signatures
Set type: small molecule perturbation
Association: gene-small molecule perturbation associations by differential expression of gene following small molecule perturbation
Measurement: gene expression by L1000 assay

Increased expression (45):
- LCN2 (lipocalin 2)
- IKBKE (inhibitor of nuclear factor kappa B kinase subunit epsilon)
- CHN1 (chimerin 1)
- MAP7 (microtubule associated protein 7)
- AMDHD2 (amidohydrolase domain containing 2)
- RPL39L (ribosomal protein L39 like)
- CXCL2 (C-X-C motif chemokine ligand 2)
- JADE2 (jade family PHD finger 2)
- TIAM1 (TIAM Rac1 associated GEF 1)
- ABCC5 (ATP binding cassette subfamily C member 5)
- GPER1 (G protein-coupled estrogen receptor 1)
- MAMLD1 (mastermind like domain containing 1)
- CLPX (caseinolytic mitochondrial matrix peptidase chaperone subunit X)
- INTS3 (integrator complex subunit 3)
- HERC6 (HECT and RLD domain containing E3 ubiquitin protein ligase family member 6)
- SNAP25 (synaptosome associated protein 25)
- BACE2 (beta-secretase 2)
- E2F2 (E2F transcription factor 2)
- ADGRE5 (adhesion G protein-coupled receptor E5)
- KIF5C (kinesin family member 5C)
- GADD45A (growth arrest and DNA damage inducible alpha)
- HLA-DRA (major histocompatibility complex, class II, DR alpha)
- HLA-DMA (major histocompatibility complex, class II, DM alpha)
- IKZF1 (IKAROS family zinc finger 1)
- EPN2 (epsin 2)
- KCNK1 (potassium two pore domain channel subfamily K member 1)
- ADORA3 (adenosine A3 receptor)
- CLDN10 (claudin 10)
- TTC12 (tetratricopeptide repeat domain 12)
- DYNLT3 (dynein light chain Tctex-type 3)
- APOO (apolipoprotein O)
- PDCD6 (programmed cell death 6)
- FRK (fyn related Src family tyrosine kinase)
- SNAP91 (synaptosome associated protein 91)
- P4HTM (prolyl 4-hydroxylase, transmembrane)
- BIRC2 (baculoviral IAP repeat containing 2)
- DIPK1A (divergent protein kinase domain 1A)
- MCUR1 (mitochondrial calcium uniporter regulator 1)
- CD82 (CD82 molecule)
- ATP8B4 (ATPase phospholipid transporting 8B4 (putative))
- CSTPP1 (centriolar satellite-associated tubulin polyglutamylase complex regulator 1)
- C2CD2 (C2 calcium dependent domain containing 2)
- GPC5 (glypican 5)
- OCA2 (OCA2 melanosomal transmembrane protein)
- SPATA6 (spermatogenesis associated 6)

Decreased expression (35):
- IARS2 (isoleucyl-tRNA synthetase 2, mitochondrial)
- MAP4K4 (mitogen-activated protein kinase kinase kinase kinase 4)
- IDH1 (isocitrate dehydrogenase (NADP(+)) 1)
- PTPRK (protein tyrosine phosphatase receptor type K)
- CDC20 (cell division cycle 20)
- TBX2 (T-box transcription factor 2)
- C2CD5 (C2 calcium dependent domain containing 5)
- CD320 (CD320 molecule)
- TRIB3 (tribbles pseudokinase 3)
- DNAJA3 (DnaJ heat shock protein family (Hsp40) member A3)
- CASP3 (caspase 3)
- GNAS (GNAS complex locus)
- RGS2 (regulator of G protein signaling 2)
- HERPUD1 (homocysteine inducible ER protein with ubiquitin like domain 1)
- GLOD4 (glyoxalase domain containing 4)
- YTHDF1 (YTH N6-methyladenosine RNA binding protein F1)
- TRAPPC6A (trafficking protein particle complex subunit 6A)
- VDAC1 (voltage dependent anion channel 1)
- DHRS7 (dehydrogenase/reductase 7)
- NT5DC2 (5'-nucleotidase domain containing 2)
- EIF5 (eukaryotic translation initiation factor 5)
- ST3GAL5 (ST3 beta-galactoside alpha-2,3-sialyltransferase 5)
- SPAG4 (sperm associated antigen 4)
- FAIM (Fas apoptotic inhibitory molecule)
- ZNF586 (zinc finger protein 586)
- ZNF32 (zinc finger protein 32)
- POGK (pogo transposable element derived with KRAB domain)
- MAPK13 (mitogen-activated protein kinase 13)
- NR1H2 (nuclear receptor subfamily 1 group H member 2)
- NFKBIE (NFKB inhibitor epsilon)
- SCCPDH (saccharopine dehydrogenase (putative))
- RRP12 (ribosomal RNA processing 12 homolog)
- NLRP4 (NLR family pyrin domain containing 4)
- DENND1B (DENN domain containing 1B)
- PLEKHO1 (pleckstrin homology domain containing O1)

Gene set: CRCGN010_HEPG2_24H:K16
lithocholic-acid 4.98 um perturbation at 24 h in HEPG2 (Carcinogenome)
